Organism: Homo sapiens
Source: Enrichr library LINCS L1000 Chem Pert
Set type: genes differentially expressed after treatment with a drug or compound
Resource: https://clue.io/

Up-regulated or higher (169):
ABI2, ABI3BP, ACAD8, ACD, ADARB1, AFF1, AGER, AHCYL2, ANAPC5, ANXA7, AP1S1, APMAP, APOBEC3A, APOE, ARHGAP19, ATOSB, ATP6V0A1, ATXN1, ATXN2L, BBIP1, BCL6, BRD3OS, C14orf93, C2CD2L, CAND1,
CAST, CBFA2T2, CCL17, CCL18, CCND2, CIB2, CIZ1, CLTA, COL4A3, COX7C, CPA1, CPA2, CPD, CSAD, DECR2, DICER1, DOCK6, DTNA, DTX2, EID1, ELAVL4, ESR1, FBXO24, FGFR4, FOXM1,
GJB3, HAVCR1, HBB, HIC2, HNRNPA3, HSPA1L, HSPB6, HSPG2, HUNK, HUS1, IBTK, ICAM2, IDH3G, IER3IP1, IFNA14, IFNW1, IGF2R, IGFALS, IL22RA1, IL6ST, INF2, ING1, INPP5B, IPPK, IQCC,
ISG20L2, ITCH, ITGA2B, ITGB4, ITPK1, ITPR1, JUN, KAZN, KBTBD11, KCNA3, KCND3, KCNQ2, KDM4A, KHDRBS1, KHDRBS2, KIF22, KLK13, KNL1, KPNB1, LAPTM5, LDB3, LETM1, LMO4, LMX1B, LOX,
MAB21L1, MAP4K5, MAPRE3, MARS1, MFNG, MPP3, MRM2, MRPL24, MSX1, MTCL2, NASP, NEU2, NKAPD1, NOS2, NOTCH2, NOX4, NPAS1, NPAS2, NPM1, NPTN, NPY, NRXN2, NSUN6, OGT, PATJ,
PGGT1B, PHC1, PNLIPRP2, PNOC, PPAN, PPFIBP2, PPIA, PPP2R5D, PRAME, PRDM5, PROM1, PRPF18, PSMB4, RAB11A, RAD50, RIPOR1, RTN3, SEC63, SHTN1, SMC3, SNHG20, SYNRG, TANK, TBC1D1, TBX2,
TCF12, TCP10L, TG, TLE4, TM4SF1, TM9SF2, TMEM156, TMEM161A, TRAM2, UCP3, ULK2, WFDC8, XK, ZBTB24, ZFAND5, ZNF365, ZNF787, ZNHIT3, ZNHIT6

Down-regulated or lower (226):
A1CF, ABCA5, ABCA6, ABCD2, ABCF1, ABLIM1, ACO2, ADAMTS2, ADH5, ADH7, AKAP13, ALX3, AMACR, ANKRD55, ANXA5, AOPEP, AP3S2, AQP1, AQP8, ARHGAP25, ARHGAP35, ARHGEF40, ARID4B, ARID5B, ASB1,
ASMT, ASMTL-AS1, ATG9A, ATP2B3, ATP2C1, ATP6V1D, ATXN7L1, AURKA, BABAM2, BAIAP2, BHLHE40, BLOC1S1, BMP2K, BNIP3L, BTC, BTG3, C2, CACNB1, CALB2, CALM1, CALML4, CALU, CARMIL1, CASKIN2, CASP10,
CASP3, CASP6, CBFB, CBR3, CCDC121, CCDC33, CCDC40, CCHCR1, CCL5, CCN2, CCND3, CCNL1, CCT8, CD59, CD6, CDKL5, CENPM, CEP83, CEP85, CFLAR, CHD3, CIAO3, CLDN7, CNR1, COBLL1,
COL9A2, COMT, COPS7A, COX15, CPN1, CPNE1, CPS1, CPSF1, CREB3, CREB3L1, CREB3L2, CREBBP, CRIM1, CRK, CROCC, CSNK1G1, CYBB, CYP27B1, CYP3A5, CYP3A7, CYRIA, DAG1, DCP1A, DCPS, DDIT4,
DDX19A, DEPDC5, DHRS2, DIAPH1, DIAPH2, DKK3, DMXL2, DNAJA3, DNAL4, DSP, DTNB, DTYMK, DUS2, EDA, EED, EEF1D, EGFR, EHBP1, EHD1, EHMT1, EIF1AX, EIF2D, EIF5B, ELK4, EML3,
ESRRA, ESS2, ETV1, EXOC3, FAIM, FBRS, FBXL6, FBXW4P1, FCHSD2, FDFT1, FERMT1, FERMT2, FGF20, FGFR2, FKBP4, FKBP8, FLOT1, FMO2, FOXP3, FUT7, GABRA4, GAST, GBX2, GCAT, GDPD5,
GFER, GFI1B, GGCX, GIP, GJB1, GMIP, GNA12, GOLGA7, GRB10, GTF2E2, H2BC5, HADHB, HAND2, HBEGF, HCG4, HEBP1, HEG1, HESX1, HFE, HGSNAT, HLF, HLTF, HOOK1, HROB, HTRA2,
ICAM1, IL1B, IPO13, IQGAP1, JADE2, JMJD6, KAT6A, KHDC4, KIF14, KLHL21, LSR, MELK, METRN, MIR9-1HG, MNAT1, NELFB, NPEPL1, PAX8, PCM1, PHKB, PIK3R4, PPAT, PRKAR1B, PSMB1, PSMD2,
PSMD9, PSPH, RFC5, RHOV, RITA1, RPL39L, RPN1, RXYLT1, SATB1, SDHB, SH3BP5, SKIC2, SLC25A14, SMIM8, SMNDC1, SOX11, SPAG7, SQOR, STAT3, STAT5B, SYPL1, TBP, TCERG1, TIMP2, TMCO1,
YJU2

Gene set: CPC003 HCC515 24H-daunorubicin hydrochloride-10.0
